CMAP-CRCGN-CB7993113
Homo sapiens, Enrichr library LINCS L1000 Chem Pert Consensus Sigs

Set type: genes differentially expressed after treatment with a drug or compound
Resource: https://maayanlab.cloud/sigcom-lincs/#/Download

Up-regulated or higher (246):
ZSCAN18, ARHGAP29, RNASE1, TSNAX, HBB, NETO2, FXYD2, BIRC3, CLDN3, CHFR, STAMBP, NPY1R, CNIH4, CD48, PSMD2, NVL, TFEC, LMO2, RIPOR2, COL4A3, PPP1R3C, NMU, CXCL11, ACTA2, ITFG1,
CLEC3B, CCR2, GPM6B, PLAAT1, PLXNC1, PAK1IP1, DCT, TNFSF10, SERPINB9, NSDHL, DNAJC12, MYBL1, NFASC, SPOCK1, THBS1, MSMB, PCSK1N, SMS, EEF1E1, DEGS1, KRT81, ADGRF5, MARCKSL1, ALB, JAG1,
TYRP1, GYG1, HERC5, PLAGL1, LGALS3BP, IFIT5, ARMCX6, GGT1, RAPGEF5, LRRC17, ARMCX1, LY6E, COXFA4, ISG15, TRAF5, METTL9, HDAC9, DLK1, NT5E, GABRP, DNASE1L3, CORO1A, ARG2, LXN, IL13RA2,
DEFB1, CYTIP, CEACAM5, CYP1B1, RPA3, ENPP4, SLC3A1, LIMCH1, UBE2C, IFIT1, SUPV3L1, TFPI2, CCNB1, CDKN2C, PLIN2, SPAST, NEDD9, SP110, EXT1, PLA1A, NTRK2, DHRS7, MGP, MX2, GSPT2,
EIF1AY, DTL, GIMAP4, SCAF4, CST6, GIMAP6, RNF187, JCHAIN, DCLK1, POLR2H, IFIT2, AOC1, SCUBE2, ANK2, GALC, MEAF6, RSAD2, LUM, TUBA1A, DACH1, PROM1, UCHL3, RAI2, EPCAM, KCNJ16,
CXCL14, OLFM4, PTGER2, CRNKL1, NIT2, SCNN1A, TNIP1, LAMA5, AMIGO2, EDNRA, CLIC5, PDE2A, TIMM17B, SLCO4C1, EPHX1, NPTX2, CLTB, AGTR1, ZNF329, WFDC1, PRAME, RTN1, LIPT1, VTCN1, ADIRF,
IGFBP1, KL, FABP5, ZNF185, SCG5, MARCKS, RNASE6, COA3, IFI27, SOX11, TLR4, PTEN, SCN3A, AKR1C3, TPD52, SYT1, TXNDC9, GNG11, GREB1, MX1, PCOLCE2, PAPSS2, ERLIN1, PNMA8A, TEK,
FXYD6, ISOC1, CEACAM1, LDOC1, LPAR6, GULP1, ADA2, ZNF544, IFI44, GDF15, DIPK1A, IFI44L, RUBCN, CDK4, HAL, QPCT, ID1, MCAM, UCHL1, AKR1B10, RPS4Y1, ZNF217, RAB33A, RNF38, LDLRAD4,
GUCY1A1, MLH1, ZNF84, FGL2, L1TD1, RRS1, ARMCX2, PTPRN2, RGS4, TRIM22, ADRA2A, COX7B, IFI6, EIF4E2, CYP4B1, KIF2A, FRZB, RTP4, PLN, HGF, CPB1, CENPU, DENND1B, MFAP4, MYH11,
KDM5D, GNAS, ASCL1, MANSC1, PTPRO, FABP1, TM4SF1, DEPP1, SNRPG, PRKAR2B, RPL26L1, DPYD, S100A7, RGS5, CLU, ZNF586, NOVA1, PLEKHF2, SRGN, AKR7A2, MCTS1

Down-regulated or lower (245):
ADAM12, ADH5, AK1, AKAP13, AKAP17A, ALDH1A3, ANGPT1, ANKRD11, ANXA3, AOPEP, AQP4, ASS1, ASXL1, ATF3, ATP1A1, AZU1, B3GNT2, BCAS4, BIK, BMP2, BRD2, BSG, C1R, CALR, CAMP,
CAV1, CCL18, CCL20, CCN1, CCS, CD14, CD163, CD99, CDC37, CDK5RAP3, CDK6, CDR2L, CENPE, CES1, CHAC1, CHI3L1, CHL1, CLDN1, CLDN15, CLDND1, CLEC11A, CLPB, COL5A2, COL6A2, CPD,
CSRP2, CST3, CTNNA1, CTSB, CTSE, CTSG, CTSH, CTSZ, CTTN, CXCL8, CYFIP1, DBI, DBT, DDX21, DHRS2, DHRS3, DIXDC1, DLX2, DMBT1, DRC9, EFEMP2, EIF1AX, EIF4G1, ELANE, ELAVL1,
ELL2, ENO2, ERF, ERO1A, ETHE1, ETNPPL, EXOSC4, F13A1, F3, F7, FCER1G, FERMT2, FPGS, G0S2, GADD45A, GADD45B, GALNT12, GALNT7, GANAB, GAS1, GFPT2, GLG1, GLUL, GNAI2, GOLGA8A,
GOLIM4, GPR37, GSN, GSTP1, HACD1, HACL2, HMGCS2, HOXC6, HP, HP1BP3, HSD11B1, HSPA4L, IFRD2, IQGAP2, IRF6, IRS1, IRS2, ITGA6, ITGB2, JUNB, KDELR1, KIF20A, KLF13, KLF5, KLF7,
KLF9, KRT17, LCN2, LEF1, LIMA1, LMO4, LOX, LTF, LYST, MAFB, MAN2A1, MAPKAP1, MAPKBP1, MED1, MEF2A, MEIS1, MMP12, MMP14, MMP9, MPI, MSLN, MUC5B, MVP, MYRF, NAA15,
NBPF10, NFIC, NINJ1, NIT1, NR1H3, NR4A2, NRN1, NSMF, NUPR1, OLFML2B, OPLAH, OSMR, PAN2, PANX1, PAX6, PDAP1, PDE4DIP, PER3, PGGHG, PILRB, PIN1, PLA2G15, PLA2G2A, PLAUR, PLBD1,
PLS3, PLTP, PPFIA1, PPP1R15A, PPP5C, PROS1, PTGS2, PXDN, RAD23A, RAMP1, RASSF1, RCAN1, RDX, RGS16, RUNX1, S100A10, S100P, SDC2, SELENBP1, SERPINF1, SERPING1, SERPINH1, SLC19A2, SLC1A3, SLC2A3,
SLC2A5, SLC4A4, SLC7A11, SMC1A, SOD2, SORD, SOX4, SRSF1, ST6GALNAC4, STX10, TAGLN2, TBC1D31, TCN1, TCTN2, TFF1, TGFBI, THBS4, TIMP2, TMBIM1, TMEM259, TNC, TNFAIP2, TNFRSF10B, TNFRSF12A, TPBG,
TPM2, TPM4, TRPM4, TSPAN5, TTR, TUBB6, TWIST1, TXNL4B, TYROBP, UAP1, UBL3, UGCG, UST, VPS13D, VSIG4, VWA8, WSB1, ZCCHC14, ZKSCAN1, ZNF91
